Gene set: GSE149943_2_v_3_cd8a_mouse
Species: Mus musculus (genes given as human orthologs)
Database: Harmonizome dataset RummaGEO Gene Perturbation Signatures
Description: cd8aa iel ctrl replicate strain c57bl/6 population cd45+tcrb+cd4 cd8a+cd8b cd4 cre lrffl/fl vs ielp lrf ko replicate strain c57bl/6 thymus thymic iel precursors (ielp) population tcrb+cd4 cd8a cd5hi cd122+h 2kb+ cd44 pd 1hi cd4 cre+ lrffl/fl (RummaGEO, )
Study: GSE149943
Link: https://rummageo.com/term-search?q=GSE149943
Set type: gene perturbation
Association: gene-gene perturbation associations by differential expression of genes across RNA-seq samples from NCBI GEO
Measurement: gene expression by RNA-seq

Increased expression (1319):
AAGAB, ABCE1, ABCG2, ABHD14A, ABHD17C, ABHD8, ABITRAM, ACADL, ACAT1, ACSL3, ACTG2, ACTL6A, ACTN1, ACTN3, ADAMTS3, ADAMTS7, ADAMTSL2, ADCY1, ADCY6, ADD1, ADD3, ADGRB2, ADH5, ADK, ADPGK,
ADSS1, AFAP1, AFF3, AGPAT3, AGPAT4, AGPAT5, AHSA1, AK4, AK6, AKR1B1, AKT2, ALG5, ALYREF, AMER1, AMPD1, ANAPC5, ANGEL1, ANGPT1, ANKRD10, ANKRD13B, ANO10, ANP32B, ANP32E, ANXA2, ANXA6,
AP3B1, AP3S2, APBB2, APEX1, APOE, APOO, AQP11, ARC, ARF3, ARHGAP20, ARHGEF25, ARHGEF40, ARL2BP, ARL3, ARL5C, ARL6IP1, ARMC10, ARMCX1, ARMCX2, ARPC4, ARPC5L, ARRDC5, ARVCF, ASAP1, ASF1A,
ASF1B, ATAD1, ATG101, ATIC, ATOH8, ATP11C, ATP13A2, ATP1B1, ATP1B3, ATP5F1A, ATP5F1B, ATP5F1C, ATP5MC3, AURKA, AUTS2, AVPR1A, AZIN1, B3GNT5, BACH2, BAG2, BAHD1, BANF1, BASP1, BBC3, BCL2L12,
BCL7C, BEND5, BEX2, BIN2, BIRC5, BLMH, BLTP3B, BMP1, BNIP5, BPHL, BRCC3, BRD3, BRK1, BTBD3, BTF3, BTF3L4, BUB1, BUB1B, BUD31, BZW2, C14orf119, C19orf38, C1QL3, C2CD5, C3orf80,
C4orf46, C5orf15, C8orf76, CABIN1, CACNG4, CADM4, CAMK4, CAPRIN1, CAPSL, CARMIL2, CASP2, CASP6, CBFB, CBX2, CBX3, CC2D2B, CCAR2, CCDC34, CCDC40, CCDC85B, CCM2, CCNA2, CCNB1, CCNB2, CCNE1,
CCNF, CCNG1, CCNJL, CCR4, CCR8, CCT2, CCT3, CCT4, CCT5, CCT6A, CCT7, CD2, CD200, CD247, CD27, CD28, CD2AP, CD320, CD5, CD55, CD6, CD84, CDC20, CDC25B, CDC42SE1,
CDC45, CDC6, CDCA3, CDCA5, CDCA7, CDCA7L, CDCA8, CDH24, CDK1, CDK17, CDK4, CDT1, CEBPG, CELF2, CENPA, CENPI, CENPV, CEP19, CEP43, CEP55, CEP68, CFAP144, CFAP300, CFL1, CHADL,
CHAF1A, CHAMP1, CHCHD10, CHEK1, CHRM4, CHST2, CHTF18, CIAO2A, CINP, CIP2A, CISD1, CKAP2L, CKAP4, CKS1B, CKS2, CLCN2, CLDN10, CLDND1, CLNS1A, CMSS1, CNKSR3, CNN1, CNN3, CNOT6, COLQ,
COMMD1, COQ4, CORO1A, CORO1C, COX4I1, COX6B2, COX7A2, COX7A2L, COXFA4, CRIP1, CRIPT, CRISPLD2, CRLF3, CRY1, CRYBG1, CSE1L, CSNK1D, CSNK2A1, CSPG4, CSRP1, CSTF2T, CTC1, CTF1, CTNNB1, CTNNBL1,
CTSE, CTSL, CUL7, CUX1, CXCR4, CXXC5, CYTH1, DAP3, DAPK1, DAPL1, DBN1, DCHS1, DCK, DCTPP1, DDAH2, DDB1, DDX27, DDX39B, DENND2D, DENND6B, DGCR8, DGKA, DGKH, DGKZ, DGLUCY,
DHRS3, DKC1, DLG3, DLGAP5, DLST, DMAC1, DMPK, DNAJC10, DNAJC2, DNAJC9, DNMT3A, DNTT, DOK2, DPH5, DPP3, DPP4, DPY30, DRC1, DRG1, DSCC1, DTL, DUSP2, DUSP4, DUT, DYNLL1,
DZIP1, E2F1, E2F2, ECEL1, ECM1, EEF1A1, EEF1B2, EEF1D, EEF1G, EFEMP2, EFTUD2, EGR1, EGR2, EGR3, EHMT1, EID1, EIF1AD, EIF1AX, EIF1B, EIF2S1, EIF3B, EIF3E, EIF3H, EIF3K, EIF3M,
EIF4A1, EIF4B, EIF4E2, EIF4G2, EIF4H, EIF5A, ELAVL1, ELK3, ELMO1, ELP6, EMP3, ENG, ENO3, ENY2, EPB41, EPB41L2, EPB41L5, EPHB6, EPHX1, EPOP, ERH, ERICH1, ESCO2, ESD, ESRP2,
ESYT1, ETFBKMT, ETV1, ETV5, EWSR1, EXD2, EXOC3L1, EXOSC6, EYA3, EZH2, EZR, FABP5, FAM117A, FAM162A, FAM163B, FAM171A1, FAM53B, FAM89B, FANCI, FARSB, FBL, FBXO17, FBXO4, FBXO5, FCF1,
FGF13, FGF17, FGF18, FGFR1, FHL2, FIG4, FIGNL1, FITM1, FIZ1, FJX1, FKBP10, FKBP1A, FKBP4, FLNA, FMNL3, FNTA, FOXM1, FOXO1, FOXP3, FRAT2, FRRS1, FRY, FSTL4, FTL, FXYD7,
FYTTD1, G3BP1, GALK1, GALNT18, GALNT2, GAPDH, GAR1, GART, GBE1, GCH1, GEMIN6, GEMIN8, GGA2, GGACT, GINS1, GLB1, GLIPR2, GLRX3, GLRX5, GNG3, GNPNAT1, GOSR1, GOT2, GPM6B, GPSM2,
GPX1, GRAMD4, GREB1, GSTO1, GTF2A2, GTF2E2, GTF2IRD1, GTF3C6, GUSB, GYPC, H2AX, H2AZ1, H3-3A, HACD1, HACL2, HAUS1, HAX1, HDAC1, HDAC2, HDAC7, HDAC9, HDGF, HEATR3, HELLS, HERC4,
HES1, HFM1, HIF1A, HIKESHI, HIVEP3, HJURP, HLA-DOA, HLA-DOB, HMGA1, HMGB1, HMGB3, HMGN1, HMGN2, HMGXB4, HMMR, HNRNPA0, HNRNPA1, HNRNPAB, HNRNPLL, HNRNPU, HOMEZ, HR, HS6ST1, HSD17B10, HSDL2,
HSP90AB1, HSPA4L, HSPD1, HSPH1, HYAL2, ICAM2, ID3, IDH3A, IFT74, IFT80, IFT81, IGDCC3, IGDCC4, IGF2, IGFBP4, IGSF8, IL17D, IL17RA, IL9R, ILF2, ILF3, IMPDH1, IMPDH2, INCENP, ING3,
INPP5F, INTS13, INTS14, INTS15, IPO4, IPO5, ISOC1, IST1, ITGA9, ITGAL, ITGB1, ITGB3, ITGB8, ITM2A, ITPA, IVNS1ABP, JPH3, JPT1, JPT2, JUP, KANSL1L, KAT8, KBTBD4, KCNAB2, KCNF1,
KCNMB4, KCNN4, KCNQ5, KCTD5, KDM5B, KGD4, KIAA1191, KIAA1958, KIF11, KIF18B, KIF20A, KIF22, KIF23, KIF2C, KIF3A, KIFAP3, KIT, KLF2, KLF3, KLHDC2, KLHDC3, KLHL22, KPNA2, KPNB1, KRTCAP3,
KTI12, LARP1, LDHA, LDHB, LDLRAD3, LEF1, LGALS1, LIMD2, LIPT2-AS1, LMAN2L, LMBR1L, LMNA, LMO4, LOC728392, LOX, LPCAT3, LPCAT4, LRCH3, LRFN4, LRRC23, LRRC40, LRRC42, LSM2, LSM3, LSP1,
LTA, LTB, LY6D, LY86, LY9, LYRM2, LYSMD2, MACIR, MACO1, MACROD1, MADCAM1, MAGED1, MAGI3, MAGOHB, MAN1A1, MAN1C1, MAP7D1, MAPK1, MAPK11, MAPK12, MAPKAPK2, MARCKS, MARCKSL1, MAST4, MAT2A,
MAZ, MBD3, MBD4, MBOAT7, MBTD1, MC3R, MCF2L, MCM2, MCM3, MCM4, MCM5, MCM6, MCM7, MCOLN3, MCTP1, MDK, MECR, MEMO1, MEN1, METTL17, METTL26, MEX3A, MFAP2, MFGE8, MFNG,
MGMT, MGST3, MIF, MLLT1, MMP11, MMRN2, MND1, MORF4L1, MORF4L2, MPND, MPP1, MRPL12, MRPL14, MRPL15, MRPL34, MRPL36, MRPS18B, MRPS25, MRPS6, MRTO4, MSGN1, MSH6, MSL1, MSN, MTA2,
MTAP, MTHFD1, MTHFD1L, MXD3, MYB, MYBBP1A, MYH10, MYO18A, NAA25, NAB2, NACA, NAGLU, NANOS1, NAP1L1, NAP1L4, NAPB, NARF, NASP, NCAPD2, NCAPG, NCAPG2, NCAPH, NCBP1, NCBP2AS2, NCK2,
NCKAP1, NCS1, NDC1, NDC80, NDRG1, NDRG2, NDUFC2, NEDD4, NEIL3, NET1, NETO2, NFKB1, NFKBIA, NHP2, NHSL1, NIP7, NISCH, NLE1, NMNAT2, NOC4L, NOL12, NONO, NOP16, NOP56, NOP58,
NOTUM, NPAS4, NPM1, NR4A1, NRAS, NRG2, NRGN, NRROS, NSG2, NSL1, NT5C, NT5DC2, NTN1, NUCLEOLIN, NUDCD2, NUDT21, NUDT3, NUF2, NUFIP1, NUP62, NUP93, NUSAP1, NXT1, OAZ2, OIP5,
OLA1, OPA3, ORC6, OTOF, P3H4, P4HA1, PA2G4, PACC1, PACSIN1, PADI4, PAIP2, PAK1IP1, PAK4, PALM2AKAP2, PALS2, PANK1, PARP1, PARVG, PATJ, PATZ1, PBDC1, PBX2, PCLAF, PCNA, PCNX1,
PDCD1, PDCL, PDE2A, PDGFB, PDHA1, PDLIM1, PDP1, PDXP, PDZK1, PEBP1, PECAM1, PFDN6, PFKL, PGAM1, PGK1, PGLYRP1, PGPEP1L, PHB2, PHC1, PHF23, PHF5A, PHF6, PHPT1, PHTF2, PIAS2,
PIGL, PIGX, PIK3IP1, PITPNA, PITPNM2, PKM, PKN3, PLCB4, PLD3, PLEKHG2, PLEKHO1, PLK1, PLK2, PLK4, PLP2, PLRG1, PLSCR3, PMF1, PNCK, PNMT, POGLUT1, POLA1, POLA2, POLE, POLE2,
POLG, POLR1A, POLR1D, POLR1E, POLR2D, POLR2F, POLR2G, POLR2H, POLRMT, POMT2, POU2AF3, POU6F1, PPAT, PPDPF, PPIA, PPIC, PPIE, PPIL1, PPM1L, PPP1CB, PPP1R14B, PPP1R35, PPP2R1B, PPP4R1, PRAF2,
PRDX1, PRDX2, PRDX4, PRELID1, PREP, PRIM1, PRKCQ, PRMT1, PRMT3, PRPS2, PRR5L, PRSS23, PRSS50, PRSS57, PRXL2C, PSAT1, PSD3, PSMA4, PSMA5, PSMA6, PSMA7, PSMB6, PSMC3IP, PSMD1, PSMD13,
PSMD7, PSMD8, PSMG1, PTDSS2, PTER, PTH1R, PTK7, PTMA, PTOV1, PTPA, PTPDC1, PTPRM, PTPRN, PUS1, PUS7, PUS7L, PYCR3, PYGM, QSER1, QTRT1, RAB3IP, RAB4A, RAB5IF, RACK1, RAD51,
RAD54L, RALB, RANBP1, RANGAP1, RANGRF, RAP1A, RAPGEF5, RAPH1, RARA, RASA3, RASGRP1, RASGRP2, RBBP4, RBBP7, RBPMS, RBX1, RCBTB1, RCC1, RCC2, RCL1, RCN3, RCOR2, RETREG3, RFC4, RFC5,
RFFL, RFX8, RGCC, RGS10, RGS19, RHOG, RHOH, RIDA, RILPL2, RIPOR1, RIPOR2, RMND5A, RNASEH2B, RNF144A, RNF145, RNF2, RNF38, RNF7, RNPS1, RPL10, RPL10A, RPL11, RPL13, RPL13A, RPL14,
RPL15, RPL17, RPL18, RPL18A, RPL19, RPL21, RPL22, RPL23, RPL23A, RPL24, RPL26, RPL27, RPL27A, RPL28, RPL29, RPL3, RPL30, RPL31, RPL32, RPL34, RPL35, RPL35A, RPL36, RPL36A, RPL37A,
RPL38, RPL39, RPL4, RPL41, RPL6, RPL7, RPL7A, RPL8, RPL9, RPLP0, RPLP2, RPP14, RPP30, RPS10, RPS11, RPS13, RPS14, RPS15, RPS15A, RPS16, RPS17, RPS18, RPS19, RPS2, RPS20,
RPS23, RPS24, RPS25, RPS26, RPS27L, RPS28, RPS29, RPS3, RPS3A, RPS4X, RPS5, RPS6, RPS7, RPS8, RPS9, RPSA, RRM1, RRM2, RRP12, RRS1, RSL24D1, RTF2, RTN3, RUNDC3A, RWDD4,
RYBP, S100A10, S100A6, S1PR1, S1PR4, SAMHD1, SAPCD2, SARDH, SATB1, SBK1, SCAMP1, SCARB1, SCARB2, SCG3, SCIMP, SCML4, SCN4B, SCRN2, SDC3, SEC61A1, SELENOH, SEMA4A, SEMA4C, SENP3, SENP6,
SEPHS1, SERF1B, SERP1, SERPINE2, SERPINI1, SESN1, SESTD1, SET, SF3B3, SFR1, SGO1, SGPL1, SH2D1A, SH3BP5, SH3GL3, SH3KBP1, SH3PXD2A, SHANK3, SHCBP1, SHF, SHMT1, SHMT2, SIKE1, SINHCAF, SIRPA,
SKA3, SKP1, SLAMF6, SLC11A2, SLC12A2, SLC14A1, SLC16A1, SLC16A3, SLC18A2, SLC19A1, SLC22A16, SLC25A4, SLC26A11, SLC29A4, SLC2A1, SLC35C1, SLC37A2, SLC38A2, SLC39A10, SLC43A1, SLC44A1, SLC44A2, SLC45A3, SLC5A9, SLC7A1,
SLC7A5, SLC9B2, SMAD3, SMARCB1, SMARCC1, SMARCD1, SMC1A, SMC2, SMC4, SMO, SMOX, SMS, SMYD5, SNCG, SNRPA1, SNRPC, SNRPD1, SNRPD2, SNRPD3, SNRPE, SNRPF, SNX30, SNX33, SOAT1, SOCS5,
SORT1, SOX4, SOX5, SPC24, SPC25, SPPL3, SPRED1, SRGAP1, SRM, SRSF3, SRSF6, SRSF9, SSNA1, SSTR5, ST13, ST8SIA6, STAC, STAMBPL1, STAP1, STAT5A, STEAP3, STIP1, STMN1, STOML1, STRAP,
STRBP, SUN1, SUSD1, SUSD2, SUV39H1, SYNCRIP, SYNGR1, SYP, SYPL1, SZRD1, TAB1, TACC2, TACC3, TAF1D, TAF2, TAF4B, TAGLN2, TAGLN3, TAMM41, TARS3, TAX1BP3, TBC1D19, TBC1D4, TBXA2R, TCEAL3,
TCERG1, TCF19, TCF3, TCF7, TCOF1, TCP1, TDG, TDRKH, TDRP, TEDC1, TEN1, TES, TET1, TEX10, TEX15, TFDP1, TFDP2, TFRC, THOC3, THOC5, THOP1, THYN1, TIMELESS, TIMM10, TIMM50,
TIMM8A, TIMP2, TIPIN, TM6SF1, TMCC3, TMEFF1, TMEM108, TMEM120B, TMEM121B, TMEM184C, TMEM223, TMEM254, TMEM35A, TMPO, TMSB10, TNC, TNFRSF12A, TNFRSF13B, TNFRSF9, TNIP1, TNNI1, TNS1, TOMM40, TOP2A, TOPBP1,
TP53, TPI1, TPM1, TPM2, TPM3, TPM4, TPX2, TRA2B, TREML2, TRIM25, TRIM28, TRIM35, TRIM59, TRIP13, TRNP1, TRPM1, TRPV2, TSC22D1, TSFM, TSN, TSNAX, TSPAN32, TSPAN6, TSTD2, TTLL4,
TTYH3, TUBA1A, TUBA1B, TUBA1C, TUBB, TUBB3, TUBB4B, TUFM, TUSC3, TWSG1, TXNL1, TXNL4A, U2AF1, U2AF1L4, UBALD1, UBAP2L, UBASH3A, UBASH3B, UBE2C, UBE2E3, UBE2N, UBE2R2, UBQLN4, UCHL1, UCK2,
UHRF1, UMPS, UQCC5, UQCR10, UQCRFS1, UQCRH, USP10, USP22, USP28, USP33, USP6NL, UTP14A, UTP4, VANGL2, VCF1, VDAC1, VIM, VKORC1L1, VLDLR, VSIG2, WDHD1, WDR26, WDR35, WDR36, WDR5,
WDR73, WDR75, WDR86, WFIKKN2, WHRN, WIPI2, WNT1, XNDC1N, XPNPEP1, XPO1, XPO6, XRN2, YEATS4, YKT6, YPEL1, YTHDF2, YWHAE, YWHAH, YWHAQ, ZBTB18, ZC4H2, ZCWPW1, ZDHHC1, ZDHHC8, ZFAND3,
ZFAND5, ZFPM1, ZHX2, ZMYND19, ZNF219, ZNF22, ZNF250, ZNF260, ZNF281, ZNF326, ZNF358, ZNF365, ZNF618, ZNRD2, ZNRF1, ZSCAN12, ZSWIM4, ZWILCH, ZYX

Decreased expression (916):
ABCB9, ABCF1, ABHD14B, ABHD16A, ABI3, ABLIM2, ACBD5, ACOT11, ACOXL, ACSBG1, ACSF2, ACSL1, ACSS2, ACTN2, ACTRT3, ACVR2A, ADAM19, ADGRB1, ADGRG5, ADH7, ADRB1, AFG3L2, AFMID, AGA, AGFG1,
AGFG2, AHRR, AIFM2, AK2, AKNA, ALAD, ALPK2, AMFR, AMIGO1, AMZ1, ANKRD12, ANXA11, AOAH, AP5B1, APEH, APLP1, APLP2, APOBEC3H, APOBR, APPL2, ARAP3, ARHGAP10, ARHGAP39, ARHGAP4, ARID3B,
ARMC7, ARRDC2, ARRDC3, ARRDC4, ARSB, ASAH1, ASB2, ATG14, ATG5, ATP2B4, ATP6V0A2, ATP8B2, ATXN1, ATXN7L1, AUH, AUP1, AZIN2, B3GNT7, B4GALNT4, B4GALT4, B4GALT5, BAIAP3, BATF, BFSP1, BHLHE40,
BMP2K, BMP6, BSPRY, BTBD19, BTG1, BTG2, C11orf86, C18orf54, C19orf12, C2CD4A, C2orf92, C6orf141, CABLES1, CACNA1S, CAMK2B, CAMTA2, CANT1, CAPG, CARD10, CASP9, CC2D1A, CCDC134, CCDC136, CCDC82, CCDC92,
CCHCR1, CCNH, CCPG1, CCR9, CD101, CD164, CD200R1, CD244, CD274, CD300LB, CD38, CD3E, CD3G, CD48, CD52, CD72, CD8A, CD96, CDC14A, CDC20B, CDC42SE2, CDC50A, CDH13, CDH23, CDYL,
CEBPB, CELA1, CEP15, CERS4, CFAP126, CHD2, CHD7, CHMP1A, CHN2, CHPF, CHST12, CITED4, CKB, CKM, CLIP2, CLSPN, CMKLR1, CMTM7, CNNM2, CNPPD1, COLGALT1, COPRS, COQ10B, CRACDL, CRACR2B,
CRAT, CRBN, CREB3L1, CREBRF, CREM, CROT, CRTAM, CSGALNACT2, CST7, CTSA, CTSB, CTSD, CTSO, CTSW, CXCR3, CXCR6, CYB561A3, CYFIP1, CYLD, CYP51A1, CYSLTR2, DCBLD2, DCUN1D4, DCXR, DDC,
DDIT3, DDX43, DDX5, DECR2, DEDD2, DEGS1, DENND1C, DENND3, DENND5A, DGKQ, DHRS11, DNAAF11, DNAJA4, DNAJC15, DNASE1L1, DNASE2, DOCK5, DOK1, DRAM2, DSPP, DTX1, DUSP6, DYM, ECH1, ECI2,
EEA1, EEF2K, EEIG1, EEIG2, EFHD2, EFR3A, EGLN1, EHBP1L1, EHD1, ELAC1, ELMO2, ENGASE, ENPP2, ENTPD6, ENTREP3, EPSTI1, EVC, EVI2A, EVI2B, EXOC2, EXOC3, EXOC6, EZH1, F12, F2R,
FADS1, FAM107A, FAM120B, FAM151B, FAM174A, FAM204A, FAM217B, FAM234B, FAM3C, FAM76A, FAM78A, FANCF, FASLG, FAXC, FBXL12, FBXL17, FCER1G, FDFT1, FDPS, FES, FGR, FHIP2B, FICD, FKBP8, FLOT2,
FLT3LG, FLYWCH1, FNBP1, FNDC3B, FOS, FOSB, FOXN3, FOXO3, FPGT, FRMD4B, FSCN1, FTH1, FUCA1, FUCA2, FURIN, FUZ, FXYD5, FYB1, FYN, FZR1, GAA, GABARAPL1, GALNS, GALNT6, GALT,
GAS7, GBA1, GCNT1, GCNT2, GDI2, GDPD5, GFI1, GFOD1, GGNBP2, GGTA1, GHSR, GIMAP1, GIMAP4, GLMP, GLRX, GLT1D1, GNB5, GNGT2, GNPDA1, GNPTG, GNS, GOLIM4, GOLM1, GPAA1, GPATCH2,
GPC1, GPNMB, GPR132, GPR146, GPR160, GPR171, GPR18, GPR34, GPR35, GPR45, GPR55, GPR68, GPX8, GRAP2, GRINA, GRK6, GRN, GSAP, GSDMD, GSK3B, GSR, GYS1, GZMB, GZMH, GZMK,
H1-0, HAGHL, HAVCR2, HCAR2, HCST, HDGFL2, HDHD5, HEATR9, HECTD3, HELQ, HERC3, HERPUD2, HEYL, HIC1, HILPDA, HK1, HLA-DMA, HMGCR, HMGCS1, HMOX1, HOPX, HPGDS, HPSE, HRH2, HSD11B1,
HSD17B7, HTRA2, HTRA3, ICA1, IDE, IDH2, IDI1, IDNK, IDUA, IER5L, IFIH1, IFNG, IFNGR1, IFT43, IGF2BP1, IGFLR1, IGSF3, IKBIP, IKBKB, IKZF3, IL12RB1, IL12RB2, IL15RA, IL2, IL21R,
IL4R, IMPACT, INPP4A, INPP5D, INSIG1, INSRR, IPO8, IQSEC1, IRAK2, IRAK4, IRF1, IRF2, IRF2BPL, IRF7, IRF8, IRS2, ISG20, ITGA2, ITGAD, ITGAE, ITGB7, ITIH5, ITM2B, ITM2C, ITPK1,
IZUMO4, JAK2, JAK3, JAKMIP1, JAML, JDP2, JKAMP, JMY, JUN, JUNB, KCNG3, KCNK5, KCNK6, KIF19, KIF5B, KLC1, KLC2, KLF6, KLHL26, KLHL5, KLK8, KLRB1, KMT2E, KRCC1, KRT6B,
KTN1, KY, LAG3, LAMB3, LAMC1, LAT2, LATS2, LDAF1, LDLRAP1, LEPROT, LGALS3, LGALS3BP, LIME1, LIMK1, LITAF, LMNTD2, LOC124904660, LPAR5, LPCAT1, LPXN, LRRC8C, LRRFIP1, LSS, LTBP3, LXN,
LY6E, LYN, LZTS1, MACROH2A1, MALT1, MAML2, MAN2B2, MAN2C1, MAP3K8, MAPK9, MAPRE3, MATK, MBD2, MBLAC2, MBNL1, MBTPS1, MCAM, MCTP2, MED10, MEIS3, METRNL, MFSD6, MGAT4B, MGRN1, MICAL1,
MIEF2, MIF4GD, MIMS2, MINDY2, MLKL, MOCOS, MORC1, MORC3, MOSPD1, MPZL3, MRGPRE, MRI1, MS4A8, MSMO1, MTA3, MTHFD2, MTHFS, MTMR12, MTMR4, MVB12B, MVK, MXD1, MYH7B, MYL12B, MYL4,
MYO1C, MYO1F, MYO3B, N4BP2L1, NAB1, NAPRT, NAPSA, NCALD, NCF1, NCMAP, NCSTN, NEDD9, NEK7, NEU3, NEURL3, NFIL3, NFKBID, NFKBIL1, NIBAN1, NIBAN3, NID2, NKG7, NMB, NMRK1, NMUR1,
NOD1, NOSIP, NOSTRIN, NR1D2, NSMAF, NTAN1, NTF4, NTRK3, NUCB1, NUDT16, NUDT18, NUDT4, NUMBL, OBSCN, OPTN, OS9, OSBPL3, OSBPL7, OSGIN1, OSTF1, OTULIN, OXR1, P2RX7, P4HA2, PACSIN2,
PAPLN, PAPOLG, PAQR4, PAQR5, PARP10, PARP16, PARP8, PBXIP1, PDCD6IP, PDE4A, PDE8A, PDZD2, PEA15, PER1, PEX11B, PEX16, PFKP, PGM2L1, PHF1, PHF24, PHKG2, PHOSPHO1, PIK3AP1, PIK3CB, PIK3R1,
PIM3, PIP5K1B, PITPNC1, PIWIL2, PKD2, PKP3, PLAAT3, PLBD2, PLCG2, PLCXD1, PLD1, PLEK, PLEKHA3, PLEKHA5, PLEKHD1, PLEKHF1, PLEKHG3, PLEKHM3, PLEKHO2, PLIN4, PLK3, PLPP5, PLTP, PLXNA2, PMEPA1,
PMVK, PNPLA7, PNRC1, POU2F2, PPIP5K1, PPM1H, PPM1J, PPP1R15A, PPP1R18, PPP1R3B, PPP2R5C, PPP3CA, PPP3CC, PRAG1, PRDM1, PRDX5, PRF1, PRKAR2A, PRKCE, PRKCH, PRKCZ, PRR5, PRRT1, PSD4, PSKH1,
PSMB9, PTGER4, PTGS1, PTPN22, PTPN9, PTPRA, PTPRE, PVRIG, PWWP2B, PXK, PXN, PYGL, QSOX1, RAB11FIP4, RAB19, RAB20, RAB37, RAB3A, RAB4B, RAB8A, RAB8B, RABAC1, RABGAP1L, RASSF1, RASSF5,
RBCK1, RBPJ, RCBTB2, RDM1, RDX, REL, RELA, RFC2, RFLNB, RFXANK, RGS1, RGS2, RGS3, RHBDD2, RHOB, RHOC, RHOF, RIC8A, RIGI, RIN3, RINL, RIOK1, RIOX2, RIPPLY3, RNASET2,
RNF128, RNF14, RNF149, RNF180, RNF19B, RNF43, RNF6, RPS6KA4, RPS6KB2, RPTOR, RRAD, RRAS, RRM2B, RSRP1, RTN4RL1, RUNDC3B, RUNX3, RUSC1, S100A1, S1PR2, S1PR3, SACM1L, SARAF, SASH3, SAV1,
SBDS, SCLY, SCRT1, SDCCAG8, SEC11C, SEC14L1, SEC24C, SEC24D, SELENOM, SELENON, SELPLG, SEMA4D, SEPTIN4, SEPTIN8, SERHL2, SERTAD1, SFMBT1, SGPP1, SH2D2A, SH2D3C, SH3GL1, SH3TC1, SIN3B, SIPA1, SIPA1L1,
SIRT7, SKIL, SLA, SLA2, SLAMF7, SLC16A10, SLC16A6, SLC20A1, SLC22A15, SLC25A1, SLC25A10, SLC25A12, SLC33A1, SLC38A12, SLC38A8, SLC39A11, SLC39A3, SLC39A6, SLC3A2, SLC45A4, SLC46A3, SLC71A2, SLC75A1, SLCO4A1, SLMAP,
SMIM3, SMPDL3A, SMPDL3B, SMURF2, SNAP23, SNRK, SNTB1, SNTB2, SNX1, SNX18, SNX20, SOAT2, SOCS2, SOCS3, SORL1, SPP1, SPPL2B, SPRYD3, SPRYD7, SPSB1, SQSTM1, SREBF2, SRGAP2, SRGN, SRXN1,
SSBP4, ST14, ST3GAL6, ST6GALNAC2, ST8SIA4, STARD4, STAT1, STAT2, STAT3, STAT4, STIM2, STK17B, STX11, STXBP1, STXBP5, SUCO, SUGT1, SULF2, SULT2B1, SUSD3, SYNGR2, SYTL2, SYTL3, TACC1, TAF9B,
TAP2, TAPBP, TAPBPL, TBC1D10B, TBC1D10C, TBCK, TBX21, TCIRG1, TCP11L2, TEF, TENT5A, TENT5C, TESC, TEX2, TEX9, TFF3, TGFB3, THEMIS2, TIAM2, TIGD2, TIPARP, TIPRL, TJP3, TK2, TLDC2,
TLE2, TM7SF3, TMBIM1, TMED5, TMEM101, TMEM106A, TMEM123, TMEM135, TMEM140, TMEM181, TMEM191C, TMEM221, TMEM273, TMEM37, TMEM38B, TMEM59L, TMEM63A, TMEM9B, TMF1, TMIGD1, TMPRSS6, TNFRSF1A, TNFSF13B, TNRC18, TOM1L2,
TOR1AIP1, TOR4A, TP53I13, TPBGL, TPP2, TPST2, TRADD, TRAF1, TRAFD1, TRIB1, TRIB3, TRIM21, TRIM36, TRIM58, TRIM62, TRIO, TRIP11, TRPT1, TSPAN14, TSPAN9, TTC38, TTC39B, TTC7A, TUBB6, TWIST2,
TXK, TYK2, TYROBP, UBA7, UBAC2, UBE2G2, UBE2L6, UBL3, UBXN2A, UCKL1, UNC5A, UNKL, USB1, USP20, USP25, USP47, VIPR2, VOPP1, VPS28, VPS37B, VSIR, WBP1, WBP2, WHAMM, WLS,
WNK1, WSCD2, WWP2, XRN1, ZBTB38, ZBTB42, ZC3H7A, ZCCHC18, ZMAT1, ZNF182, ZNF287, ZNF394, ZNF423, ZNF574, ZNF652, ZWINT
